Organism: Homo sapiens
Source: Enrichr library LINCS L1000 Chem Pert
Set type: genes differentially expressed after treatment with a drug or compound
Resource: https://clue.io/

Up-regulated or higher (37):
GOSR1 KHDRBS3 IL16 ABL1 BNC2 HAVCR1 PHGDH ASCL1 ASPN KIF18B PRY AP3S2 TDRD3 CORIN ARHGAP19 AKR1A1 ITIH4 DTNA ERBIN KAT7 BFSP2 HSPH1 IGHM PTK2B ARHGAP22
CLDN7 FN1 BTNL2 FGA CDK1 RAB27A MELK GNL3L WASHC3 AKIRIN2-AS1 MYO1F SERPINA6

Down-regulated or lower (55):
ACO2, ADGRE5, AGPAT1, ALG8, ALOX5AP, APMAP, APOC4, AQP1, ASF1A, ASGR2, ATG9A, CALU, CAPG, CASP1, CCDC33, CCDC40, CD163, CDH6, CMAS, COPS7B, COPS8, CPNE3, CST8, CUL9, DCP1A,
DCPS, DYRK1B, EAF2, EDA2R, ENDOU, EYA2, H2BC8, HLA-DRA, HOXB8, IFNA2, IMPDH1, KCND2, LSM14A, MNAT1, MPZL1, NALF2, NPAS2, NPEPL1, NR3C1, NRXN2, PDE4DIP, PKLR, PROM1, REEP4, RPA1,
RREB1, SGCB, SOX11, SYNRG, ZNHIT6

Set: CPC006 RMUGS 6H-retinoic acid-40.0
